Altering Transcriptomes Epigenomic Inhibitors GSE63776 1
Homo sapiens, Enrichr library RNAseq Automatic GEO Signatures Human

Study: GSE63776
Set type: genes differentially expressed between conditions of a GEO RNA-seq study

Up-regulated or higher (250):
AAMP, ABCD3, ACSL4, AGO1, AIMP1, AJUBA, ANKRD40, APC, ARHGAP19, ARSB, ARSJ, ATF5, ATG3, ATL3, ATP6V0B, ATP6V1G1, AVEN, AVL9, BAZ1A, BAZ2A, BCL2L1, BCL2L13, BLMH, BLOC1S2, BPNT2,
BRCC3, BTF3L4, C8orf33, CBX3, CCDC43, CCDC50, CCDC85C, CCN1, CCN2, CCNB1IP1, CCNC, CCNY, CCSAP, CD9, CDC25A, CDC42, CDC42BPB, CDK7, CEP85, CEP97, CLOCK, CMPK1, COMMD2, COX7C, COXFA4L3,
CPNE1, CPT2, CREB3, CRIM1, CSNK1A1, CSNK1G1, CTNNA1, CUL4A, DDI2, DDX21, DEPDC1, DEPDC1B, DESI2, DLG5, DR1, DUSP18, EHD4, EIF2S2, EIF4G2, ELK3, ELK4, ELL2, EPDR1, EPS15, EPS8,
ERGIC1, FAM216A, FDX1, FEZ2, FYTTD1, GCLM, GFM2, GLRX3, GLUD1, GOT1, GRK3, GRPEL2, HIPK2, HMGA2, HMMR, HP1BP3, IFRD1, KBTBD6, KCTD9, KIF23, KIFBP, KLHDC3, KLHL12, KLHL15, KLHL4,
KMT5A, LEMD3, LGR4, LIFR, LIPH, LNPEP, LPGAT1, LRRC8D, LSM5, MAD2L1, MAGT1, MALT1, MAPRE2, MBNL1, MED24, MELK, MEX3C, MFAP3, MMP14, MRPL50, MSANTD4, NAB1, NAE1, NEDD4, NET1,
NFE2L2, NLN, NMT1, NPC1, NQO1, NUDT21, NUP188, NUP50, NUP98, OGT, ONECUT3, ORC6, OSGIN1, PDHX, PEA15, PELO, PEX6, PIP4P2, PLEKHA8, POLR2D, PPIP5K2, PPP2R1B, PRKAG2, PRR11, PSMD11,
PSMD3, PSME3, PXDC1, RAB11FIP2, RAB14, RAB32, RASSF3, RBBP4, RBBP8, RBMS1, RBMX2, RFLNB, RFWD3, RNF149, RNF182, RPL11, RPRD1B, RRAS2, RRM2, RTL6, SAR1A, SCML1, SCML2, SDC1, SDC4,
SEC23B, SHLD2, SLC17A5, SLC25A15, SLC35F6, SLC39A10, SLC39A14, SLC39A9, SLC7A11, SLMAP, SMARCD1, SMARCE1, SMIM20, SNX10, SPATS2L, SQSTM1, SRXN1, SSX2IP, ST13, STK40, STX12, SUMO2, SYPL1, TACC3, TAF9B,
TCF7L2, TCOF1, TDG, TDP2, TERF2IP, TFPI, TGFBR3, TGOLN2, TIMM23, TJP1, TLCD3A, TLK1, TMEM33, TMEM43, TMEM65, TMEM87B, TNFRSF10B, TNS2, TOMM22, TRNP1, TTC1, TTPAL, TVP23B, UBE2D1, UBP1,
UGCG, UNKL, USP12, UTP18, VAMP3, VASP, VEZT, VHL, VKORC1L1, VTA1, WASF2, WASHC4, WDR77, WEE1, WTAP, WWTR1, XPC, YAP1, YES1, YIPF6, YKT6, YWHAG, ZBTB41, ZDHHC6, ZNRF2

Down-regulated or lower (250):
AAK1, ABCC4, ADAMTS15, ADCY9, ADGRA3, AFAP1L2, ALCAM, ALDH9A1, ALYREF, ANK1, ANO10, ARHGAP45, ARID1B, ARMC9, ARSI, ASPNAT, ATE1, ATF2, ATP11C, ATP13A3, ATP1B1, B3GNT5, B4GALNT4, B4GAT1, BASP1,
BLTP2, CACHD1, CACNG7, CCDC88C, CDCP1, CDKN3, CEND1, CHML, CHPF, CITED2, CLASP1, CLBA1, CLIC4, CNNM1, CNNM4, COL1A1, CORO6, CPNE2, CSGALNACT1, CYB561, CYB5R4, DAB2IP, DHX40, DIXDC1, DMPK,
DNMT1, DOCK9, DSP, DUSP5, DXO, DYNC2H1, DYRK2, ECE1, EIF4E2, EIF5B, ELFN1, ELFN2, EMP2, EPHB2, ERMP1, ETS2, EXOC4, F2R, FAAP100, FAM135A, FAM171B, FBXW2, FNDC3A, FOXO3, G3BP2,
GALNT10, GDF11, GLO1, GNB1, GOLGA4, GPN1, HAP1, HAS3, HIP1, HIPK3, HMGN4, HNRNPD, HNRNPUL1, HNRNPUL2, HNRNPUL2-BSCL2, HOMER1, HS6ST1, HSP90AA1, IAH1, ICMT, IDH3A, IL10RB, IL6R, INPPL1, IPO11,
IQCK, IQSEC1, KAT5, KATNIP, KCNK6, KLHL2, KLHL42, KPNA1, KRCC1, LAMC2, LAMTOR1, LARP6, LPIN2, LRFN1, LRFN4, LRRC20, LSM14A, LTBP1, LYNX1, MAPK3, MATN2, METTL16, MICAL2, MLPH, MOGS,
MPP1, MRPS6, MTPN, MXRA5, MYO5C, NDC1, NDUFA5, NELFB, NEURL1B, NID1, NLGN2, NPTN, NPTX1, NSA2, NT5DC2, NUDT15, NUP210, OSGIN2, OXTR, PADI2, PANK3, PDPR, PGAM5, PHLDA1, PJA2,
PLCXD1, PLEKHH2, PLPPR3, PLXNB1, PLXNB2, POFUT4, POGLUT3, POLD3, POLR1A, POLR3E, POM121, POM121C, PPP1R14B, PRC1, PRMT5, PRRC2B, PRRC2C, PTGFRN, PTP4A1, PTPRJ, PTPRS, PXK, QKI, RAB15, RAB26,
RAP2B, RBM15B, RBM38, RBPJ, RBPMS2, RDX, RHPN2, RIT1, RMC1, ROBO1, RPGRIP1L, RPTOR, RTF1, RUVBL2, RYR1, SAMHD1, SAR1B, SATB2, SBNO1, SCAMP1, SCUBE3, SEC24A, SEC24B, SEC63, SEMA4F,
SGTA, SHISA5, SLC25A4, SLC25A6, SLC35D1, SLC41A1, SNPH, SNX27, SPCS2, SPOPL, SPRING1, SPTLC1, SS18, SS18L1, STAT3, STEAP3, STX2, TACC2, TCF7, TCTN2, TGFB1, TGFB2, TGFBI, THG1L, THUMPD1,
TLN1, TMEM184B, TMEM209, TMEM41A, TMEM67, TNRC6A, TOMM34, TOP1MT, TRIB2, TUBB, TUBB2B, U2AF2, UBE2G2, UBL7, UBXN2B, UCK1, USP15, VPS8, WDR35, YWHAH, ZCCHC3, ZDHHC20, ZFYVE9, ZNF532, ZYX
